# VU-0366968

Organism: Homo sapiens
Source: Enrichr library LINCS L1000 Chem Pert Consensus Sigs
Set type: genes differentially expressed after treatment with a drug or compound
Resource: https://maayanlab.cloud/sigcom-lincs/#/Download

Up-regulated or higher (247):
BCL2A1, TYROBP, ATP5F1E, CKM, THBS2, ZNF721, SLC75A1, GULP1, ABCA1, ICA1, ATP11B, SORL1, ASCL1, RPS4Y1, SSPN, IL1A, METTL5, CREB1, LPL, MEIS2, TESC, LACTB2, CSGALNACT2, G0S2, CBS,
NFE2, CEP170, RRP8, STK32B, ARMCX6, LYPLA1, TMEM176A, SAMSN1, DYRK4, PDGFC, ARPP19, QKI, SDC4, GAS7, CETN3, ZBTB20, ALDH1A3, FEZ1, CDC42BPA, ISOC1, NANOG, WIF1, TFPI2, SCN3A, KCNJ16,
PPARD, VPS28, RCN1, EREG, SDS, NOTCH2NLA, TNFAIP6, MYH11, THBS1, STK10, COMMD8, TMEM176B, CFLAR, FRMD4B, S100A6, TNNI1, PTPRD, HMGB2, KLHL41, VAT1, ANO1, KCNAB1, MYOM1, TEX30, CSRP1,
DKK1, TMX4, SCG5, ZW10, GCA, CDK6, SLC35E3, LSM5, PAK1IP1, MGAM, MBP, DIP2A, HMGXB4, C2CD5, GNAL, NPC1, SERPINB2, PLTP, MCTP1, CENPU, KDM5D, ALOX5, ALPK3, GSDME, ICAM2,
LY96, KHDRBS3, VCAN, OSBPL8, BAZ2B, RPS17, CAMKK2, RHOBTB1, RBM7, TTN, ING3, TNNC2, PDCD10, CADM1, LSM8, SLC25A24, BEX1, UFM1, GALNT7, PPP1R1A, SPAG16, GINS1, NOTCH2, TALDO1, MGLL,
TXNDC9, JAKMIP2, AQP9, GATM, NLGN1, EEF1E1, ZC2HC1A, THYN1, ATP5ME, MMP8, TRIM9, ARMCX1, PELI2, RGS5, RGS1, ATP1A2, STK39, TIMM9, DOCK4, DKK3, HS3ST1, PDLIM5, USP9Y, MSRB2, LIPT1,
ACAT2, PLN, NAMPT, DEFB1, TIMM8B, KRT23, EEF1D, PLIN1, GALNT6, TNIP1, LAMP5, FBN2, IMPACT, TSG101, ADI1, CTSG, BARD1, CREB5, VEGFA, WDTC1, ARHGAP26, PLCB1, E2F3, F3, LPAR1,
CD93, BET1, SLN, MME, KCNJ15, ENPP4, TGIF1, RBBP8, RPA3, SALL2, CUL5, NAV2, CHL1, ARMCX2, JRKL, TACSTD2, CALCA, EIF1AY, TGFA, CHIC2, GUCY1A1, PHLDA1, EXOC1, SOS2, LRRC17,
COG2, PCP4, GTF3A, PPBP, CDK17, PRKAR2B, PTP4A3, SFTPA2, TMEM165, SEMA6A, LTBP1, TSPYL5, HAL, CEBPD, LYPD1, N4BP2L2, RPL26, ELOVL6, IL13RA2, IL1B, PCNA, OXTR, RNASE1, SACS, UCHL1,
PPP2R3A, ARHGAP29, SPARC, PKD2, RPS6KA2, TREM1, ANXA3, SLCO4C1, UPP1, SLC16A4, ADAM9, CAVIN3, FSTL1, TSPAN12, PDZD2, SPINK1, KRT19, GPR88, PFDN5, CUEDC1, MATN2, MCAM

Down-regulated or lower (247):
A1CF ABCB7 ABCG2 ACOX2 ADA ADCY9 AHCYL2 AHSA1 AKR1B10 ALDH2 ANGPT1 AQP3 ARHGEF3 ASS1 ATP6V1A ATP6V1D BASP1 BIK BLNK BSG CA2 CALCOCO2 CALD1 CBX1 CCL8
CCN1 CCN3 CCNB1 CCR2 CD1C CD320 CD44 CD59 CDKN1A CEMIP CFTR CH25H CHI3L1 CKB CLCA2 CLIC4 CLTB COL10A1 COL4A2 CST1 CXCL10 CXCL11 CXCL12 CXCL13 CXCL9
CYP26B1 DAXX DCN DDX24 DDX3X DIPK1A DLG5 DLK1 DLX2 DMD DPYD DSP DUSP2 EDNRB EIF4G1 EIF5A ENPP2 EPB41L1 EPB41L4B EPHX1 EPHX2 EPYC ESYT1 ETHE1 EVL
FABP1 FBXO11 FCGBP FGF13 FGFR3 FGL2 FLNB FMO5 FOLR1 FOSB FOXF2 FZD7 GABRE GAS1 GGA2 GMPR2 GPD1L GRB2 GSN GSPT1 GSR HEPH HIC2 HLA-DQA1 HLF
HOXB6 HSD11B2 HSP90AA1 HSPA1A HSPA4 HSPA8 HSPA9 HSPB1 HSPH1 ID3 IDO1 IFRD2 IGFBP2 IKZF1 IRF8 ITGA6 ITGB4 ITGB7 ITIH5 JMJD6 KDELR1 KLF4 KLHL21 KRT6B L1CAM
LCK LEF1 LGALS4 LGR5 LIMA1 LRP5 LRRC59 LYPD3 MAN1C1 MAP7 MAPKAPK2 MARCKSL1 MARK4 MCOLN1 MDFIC MED6 MFAP5 MICB MMP12 MMP13 MMP3 MPDU1 MS4A1 MSX1 MUC5B
MYBL2 NELL2 NFATC3 NLRP2 NPTX2 NRN1 NT5E OSR2 P2RX5 PALLD PEA15 PERP PI3 PI4KA PIEZO1 PITX1 PLCG2 PMP22 POU2AF1 PPL PPP2R5E PRDX1 PRKCD PRPS1 PSCA
PSMD3 PTGER3 PTGER4 PTMS PTP4A1 REEP1 RFX5 RIMBP2 RIMS3 RNF167 RNH1 ROGDI RPA2 RUNX3 S100A7 S100A8 S100A9 SCPEP1 SELENBP1 SERPINA5 SERPINB5 SERPINB9 SERPINE2 SERPINF1 SESN1
SF3A2 SGK1 SIDT1 SIGMAR1 SLC16A1 SLC1A1 SLC27A2 SLC38A1 SLC39A14 SMC1A SNAI2 SOCS1 SPRED2 SPTBN1 SRF SSBP2 SSBP3 STAP1 STC1 STIMATE STX1A TCP1 TCTA TFF1 TFRC
TGFBI TGFBR2 THOC2 TMEM259 TMPRSS2 TNFAIP3 TOX3 TPD52L1 TPM2 TRAPPC3 TRIB2 TRIM16 TSC22D2 TUBB2A VAMP1 VDR VSNL1 WNT4 XAF1 YAP1 ZEB1 ZNF586
